BRD-K50000283_PHA-767491_PC3_24_h_1.11_um
Homo sapiens, Harmonizome dataset LINCS L1000 CMAP Signatures of Differentially Expressed Genes for Small Molecules

Set type: small molecule perturbation
Association: gene-small molecule associations by differential expression of gene following small molecule perturbation
Measurement: gene expression by L1000 assay

Increased expression (57):
SELENOP, SERPINA3, SLC6A8, PRNP, IGFBP7, OGN, PERP, TSPAN8, PLAC8, SPON1, ALDH1A1, TPD52, SPINT2, KDELR3, DAB2, C3, ASNS, PNMA8A, SEL1L3, IDO1, MAGEA3, SOX9, AREG, CPVL, IFI27,
KRT19, BICC1, LEPR, PDIA5, TMEM50B, IL17RB, RAB4A, COL9A3, ALDH1A2, MYO5C, LGALS4, PXMP2, MYRF, KAZN, RRAGD, MLXIP, MAGEA6, NPAS2, COPA, LEF1, EIF2S3, SPATS2L, P4HTM, SLC22A5, AKAP12,
CYBA, EIF5A, PLA2G2A, SRSF6, RARRES2, KRT18, SNAI2

Decreased expression (36):
- ACSL1 (acyl-CoA synthetase long chain family member 1)
- APOD (apolipoprotein D)
- AQP9 (aquaporin 9)
- ATF5 (activating transcription factor 5)
- CAB39 (calcium binding protein 39)
- CAV1 (caveolin 1)
- CD36 (CD36 molecule (CD36 blood group))
- CEP15 (centrosomal protein 15)
- CLC (Charcot-Leyden crystal galectin)
- COL5A2 (collagen type V alpha 2 chain)
- CSF2RB (colony stimulating factor 2 receptor subunit beta)
- CST1 (cystatin SN)
- EIF1AY (eukaryotic translation initiation factor 1A Y-linked)
- EXOSC4 (exosome component 4)
- GATA3 (GATA binding protein 3)
- GNAS (GNAS complex locus)
- LMO3 (LIM domain only 3)
- MLLT11 (MLLT11 transcription factor 7 cofactor)
- MYO6 (myosin VI)
- NRGN (neurogranin)
- NRN1 (neuritin 1)
- OBSL1 (obscurin like cytoskeletal adaptor 1)
- PENK (proenkephalin)
- PIK3C2B (phosphatidylinositol-4-phosphate 3-kinase catalytic subunit type 2 beta)
- PTPN13 (protein tyrosine phosphatase non-receptor type 13)
- RGS2 (regulator of G protein signaling 2)
- S100A8 (S100 calcium binding protein A8)
- SOX11 (SRY-box transcription factor 11)
- SPOCK1 (SPARC (osteonectin), cwcv and kazal like domains proteoglycan 1)
- SQSTM1 (sequestosome 1)
- TFAP2B (transcription factor AP-2 beta)
- TFPI (tissue factor pathway inhibitor)
- TIAM1 (TIAM Rac1 associated GEF 1)
- WNT5A (Wnt family member 5A)
- ZBTB16 (zinc finger and BTB domain containing 16)
- ZNF395 (zinc finger protein 395)
